Gene set: Down-regulated Soluble Proteins In Striatum Of 12 Wk R6/2 Mice PXD004973
Species: Homo sapiens
Database: Enrichr library HDSigDB Human 2021
Set type: gene signatures collected for Huntington's disease research
Resource: https://www.hdinhd.org/

Genes (289):
ABI1 ACTB ACTC1 ACTN1 ACTN2 ACTN4 ACVR1C ACY1 ADAM9 ADCY5 AGPAT1 AHNAK2 AKAP8L ALDH1A1 ANKRD13B ANKRD63 ANO3 ANXA6 APTX ARAF ARAP2 ARF1 ARHGAP42 ARHGEF2 ASIC4
ATP2A2 ATP2B1 ATP4A B3GAT3 BACH2 BCR BRMS1 BTD C1D C2CD2L CACNA1E CACNB4 CADPS CAMKV CAP2 CAPZB CBR3 CCDC136 CCDC187 CCDC9 CCNB2 CD320 CDH19 CDKL5 CDT1
CEMIP CEP120 CEP290 CFAP57 CHPT1 CILK1 CLOCK COL3A1 COPE COX4I2 CRABP1 CRK CTBS CUEDC1 CYP46A1 DAG1 DAGLA DCK DCT DCTN1 DDC DDR2 DEDD DGKB DHCR7
DIRAS2 DLG1 DNAH5 DNAJC6 DNM1L DPF3 DRD1 DST DUSP3 EEF1D EHD3 EIF4G2 ELMOD1 ELOA ETV6 FAABTP FAM120A FAT2 FBN1 FGFR2 FKBP14 FKBP3 FUZ GABRA4 GCC1
GCNT1 GGA2 GNAL GPAM GPCPD1 GRAMD1B GRIN2D GRIPAP1 HBP1 HCN3 HCN4 HECW2 HGSNAT HM13 HOMER1 HSBP1 HSPA1A HSPA1B IFRD2 IFT81 IMMT INF2 IQSEC1 IRAG2 ITPKA
ITSN1 JADE3 KCND3 KCNQ2 KIAA1217 KIAA1549L KRT1 KRT2 LAMC1 LDLRAP1 LETMD1 LGR4 LMBRD1 LPL LRP12 LRRC28 LRRC7 MAP2 MAP7D1 MCC MDN1 MERTK MGLL MPND MT-CO3
MYL3 MYO10 MYO9B MZF1 NAPSA NCAM1 NCOR1 NDNF NEK1 NFATC2IP NGEF NIN NKAIN3 NLRP1 NOS1 NPHP4 NRIP1 NSMF OSBP OSTM1 P3H1 P4HA1 P4HB PCDHGA8 PDE10A
PDE1B PDK3 PDRG1 PEDS1 PEDS1-UBE2V1 PGM5 PHACTR1 PHACTR4 PHF11 PLD1 PLEKHJ1 PLGRKT PLPPR4 PMF1 PMF1-BGLAP POLR3D PPFIA3 PPP1R9A PSIP1 PTPN13 PTPN5 PTX3 RAB11A RAI14 RASD2
RASGRP2 REEP1 RELCH RFX3 RGS8 RHBDD3 RNF139 RNGTT RPH3A RPL39 RPLP2 RRAGD SAA1 SAA2 SAA3P SAP30 SEPTIN10 SERPINA3 SERPINH1 SFXN2 SHANK3 SHH SKI SLAIN1 SLC10A4
SLC15A4 SLC1A2 SLC25A42 SLC25A51 SLC25A52 SLC25A53 SMARCC1 SMIM1 SNAP25 SNCB SOWAHA SPAG9 SPEG SPRYD3 SPTBN2 SPTBN5 STING1 STRN STXBP5L SUPT5H SYDE2 SYNDIG1 SYNGAP1 SYNGR2 SYNPO
TAP2 TAPBPL TCIRG1 TGFBR1 TH THRAP3 TLE5 TM9SF1 TMEM161A TMEM266 TMEM35A TMEM70 TMOD1 TMPRSS11CP TMPRSS13 TMSB10 TOM1 TOM1L1 TP53I11 TPM1 TRA2B TRAP1 TRERF1 TRIM13 TRIM21
TSEN34 TUBB4A TXLNG UBXN6 VPS41 VPS72 YDJC YRDC YTHDF2 ZKSCAN1 ZMAT2 ZMYM6 ZNF202 ZSCAN25
